CPC006 A673 6H-cay10594-20.0
Homo sapiens, Enrichr library LINCS L1000 Chem Pert

Set type: genes differentially expressed after treatment with a drug or compound
Resource: https://clue.io/

Up-regulated or higher (69):
- HTR5A (5-hydroxytryptamine receptor 5A)
- CCNL2 (cyclin L2)
- NR2E1 (nuclear receptor subfamily 2 group E member 1)
- EP400 (E1A binding protein p400)
- AMT (aminomethyltransferase)
- ATF7IP2 (activating transcription factor 7 interacting protein 2)
- ASGR2 (asialoglycoprotein receptor 2)
- CRISP3 (cysteine rich secretory protein 3)
- CDC20 (cell division cycle 20)
- DNTTIP2 (deoxynucleotidyltransferase terminal interacting protein 2)
- CYP39A1 (cytochrome P450 family 39 subfamily A member 1)
- ARHGAP28 (Rho GTPase activating protein 28)
- DNAI2 (dynein axonemal intermediate chain 2)
- FGFR3 (fibroblast growth factor receptor 3)
- DLGAP4 (DLG associated protein 4)
- CHRDL1 (chordin like 1)
- CACYBP (calcyclin binding protein)
- SFRP1 (secreted frizzled related protein 1)
- NR2C2 (nuclear receptor subfamily 2 group C member 2)
- CBFA2T2 (CBFA2/RUNX1 partner transcriptional co-repressor 2)
- KIDINS220 (kinase D interacting substrate 220)
- AMZ2 (archaelysin family metallopeptidase 2)
- CR2 (complement C3d receptor 2)
- ABCC3 (ATP binding cassette subfamily C member 3)
- GNB5 (G protein subunit beta 5)
- DSG2 (desmoglein 2)
- EXD3 (exonuclease 3'-5' domain containing 3)
- CRK (CRK proto-oncogene, adaptor protein)
- CDKN2A (cyclin dependent kinase inhibitor 2A)
- CA12 (carbonic anhydrase 12)
- STX1A (syntaxin 1A)
- CPNE1 (copine 1)
- MNAT1 (MNAT1 component of CDK activating kinase)
- OGT (O-linked N-acetylglucosamine (GlcNAc) transferase)
- NOTCH1 (notch receptor 1)
- ANK1 (ankyrin 1)
- MSX1 (msh homeobox 1)
- XPO7 (exportin 7)
- TP53BP2 (tumor protein p53 binding protein 2)
- CBLL1 (Cbl proto-oncogene like 1)
- ANAPC5 (anaphase promoting complex subunit 5)
- DDX3X (DEAD-box helicase 3 X-linked)
- C5 (complement C5)
- CSHL1 (chorionic somatomammotropin hormone like 1)
- BRCA2 (BRCA2 DNA repair associated)
- CTR9 (CTR9 component of Paf1/RNA polymerase II complex)
- CRISP1 (cysteine rich secretory protein 1)
- PRPF4 (pre-mRNA splicing tri-snRNP complex factor PRPF4)
- CLPX (caseinolytic mitochondrial matrix peptidase chaperone subunit X)
- DNAJC9 (DnaJ heat shock protein family (Hsp40) member C9)
- APOC4 (apolipoprotein C4)
- AAK1 (AP2 associated kinase 1)
- ACTB (actin beta)
- NAXD (NAD(P)HX dehydratase)
- APOD (apolipoprotein D)
- IDUA (alpha-L-iduronidase)
- AGAP2 (ArfGAP with GTPase domain, ankyrin repeat and PH domain 2)
- ANKRA2 (ankyrin repeat family A member 2)
- EIF4B (eukaryotic translation initiation factor 4B)
- RPL39L (ribosomal protein L39 like)
- CDK2 (cyclin dependent kinase 2)
- CD63 (CD63 molecule)
- TNPO2 (transportin 2)
- RAB11FIP2 (RAB11 family interacting protein 2)
- BATF (basic leucine zipper ATF-like transcription factor)
- HHLA1 (HHLA1 neighbor of OC90)
- CUL9 (cullin 9)
- IGHM (immunoglobulin heavy constant mu)
- DNMT1 (DNA methyltransferase 1)

Down-regulated or lower (56):
- ABCE1 (ATP binding cassette subfamily E member 1)
- ABHD2 (abhydrolase domain containing 2, acylglycerol lipase)
- ABHD5 (abhydrolase domain containing 5, lysophosphatidic acid acyltransferase)
- ADCK2 (aarF domain containing kinase 2)
- ADCY2 (adenylate cyclase 2)
- ALDH3B1 (aldehyde dehydrogenase 3 family member B1)
- ALPK1 (alpha kinase 1)
- AMN (amnion associated transmembrane protein)
- ANK2 (ankyrin 2)
- ASIC2 (acid sensing ion channel subunit 2)
- ATP5MJ (ATP synthase membrane subunit j)
- ATP6V0A1 (ATPase H+ transporting V0 subunit a1)
- B9D2 (B9 domain containing 2)
- BTF3P11 (basic transcription factor 3 pseudogene 11)
- CACNA1I (calcium voltage-gated channel subunit alpha1 I)
- CALY (calcyon neuron specific vesicular protein)
- CAPN10 (calpain 10)
- CCDC15 (coiled-coil domain containing 15)
- CEP85 (centrosomal protein 85)
- CYSLTR2 (cysteinyl leukotriene receptor 2)
- DMP1 (dentin matrix acidic phosphoprotein 1)
- DPF2 (double PHD fingers 2)
- DTNA (dystrobrevin alpha)
- FAM234B (family with sequence similarity 234 member B)
- GBX2 (gastrulation brain homeobox 2)
- GCAT (glycine C-acetyltransferase)
- GFI1 (growth factor independent 1 transcriptional repressor)
- GH1 (growth hormone 1)
- GP2 (glycoprotein 2)
- HAVCR1 (hepatitis A virus cellular receptor 1)
- HUNK (hormonally up-regulated Neu-associated kinase)
- IL1R1 (interleukin 1 receptor type 1)
- IPO7 (importin 7)
- ITGA6 (integrin subunit alpha 6)
- ITGB5 (integrin subunit beta 5)
- KAZN (kazrin, periplakin interacting protein)
- KCNN3 (potassium calcium-activated channel subfamily N member 3)
- MCTP1 (multiple C2 and transmembrane domain containing 1)
- METRN (meteorin, glial cell differentiation regulator)
- MIS18A (MIS18 kinetochore protein A)
- MTCL1 (microtubule crosslinking factor 1)
- NOX1 (NADPH oxidase 1)
- NR0B1 (nuclear receptor subfamily 0 group B member 1)
- PCLAF (PCNA clamp associated factor)
- PPIL2 (peptidylprolyl isomerase like 2)
- PPWD1 (peptidylprolyl isomerase domain and WD repeat containing 1)
- PRNP (prion protein (Kanno blood group))
- RFC5 (replication factor C subunit 5)
- SERPINA6 (serpin family A member 6)
- SLC27A3 (solute carrier family 27 member 3)
- TBPL1 (TATA-box binding protein like 1)
- TLR4 (toll like receptor 4)
- TM9SF1 (transmembrane 9 superfamily member 1)
- YME1L1 (YME1 like 1 ATPase)
- ZNF821 (zinc finger protein 821)
- ZNF83 (zinc finger protein 83)
